Silenced gene: CACHD1
Species: Homo sapiens
Database: CM4AI KOLF21J CRISPRi Gene Perturbation Atlas, Harmonizome

Up-regulated genes (283):
AANAT, ACBD4, ACOT12, ACOX2, ACTL8, ADAM8, ADAMTS19, ADAP1, ADGRG1, ALOXE3, AMER2, ANAPC5, ANGPTL3, ANKRD61, APLNR, APOC4, ARL14EPL, ARR3, ARSI, ASB6, ASB9, BCCIP, BDKRB1, BIRC3, BOLA2,
BPIFA2, C11orf58, C11orf91, C1orf87, C1QTNF9, C3AR1, C3orf22, C4orf50, C8orf48, CABCOCO1, CAMK2A, CAMK2B, CAPN14, CASR, CCK, CCL25, CCNDBP1, CCR7, CD1D, CD22, CD3E, CDH17, CDH19, CDK3, CELA2A,
CELF5, CEP19, CFAP65, CIB4, CIST1, CLCF1, CLEC14A, CLPP, COL3A1, COPB1, CRABP1, CRIP2, CTNNA1, CXCL14, CXCL2, CYP3A43, DBF4B, DBX2, DHRS9, DLGAP3, DMP1, DMRT1, DNAH12, DNAH2, DRC12,
DRC5, DRP2, DYNAP, DYNLT5, EAPP, EFCC1, EPC1, ESPL1, EVI2A, EXOC3L2, EXTL1, FABP12, FAM209A, FAM240A, FBP1, FBXO38, FCER2, FNDC3B, FOXD1, FXYD3, GABRR3, GAD1, GADL1, GANAB, GATA3,
GATA4, GFI1B, GH2, GID4, GLDC, GLI2, GPR149, GRK7, GSK3B, GTPBP2, GUCY2F, HAUS3, HEY1, HHEX, HIGD1C, HNRNPA1L2, HNRNPUL2, HRCT1, HTR1B, IKBKB, INAFM1, INHBA, ITGA10, ITSN1, IZUMO1R,
KCNK2, KCNT2, KCTD3, KCTD4, KIAA1755, KLHL1, KLK14, LAMP3, LGALS9, LGR6, LILRB3, LIPH, LMOD3, LRRC70, LRRIQ4, LRRK2, LRRN4, LTK, LYST, MAB21L3, MAP1LC3C, MAP2K4, MAP9, MKRN1, MRPS26,
MT1M, MYO18B, MYSM1, NDST4, NOL3, NPB, NPFFR1, NPIPA6, NT5DC3, NUP58, OAT, ODF1, OR52A5, OR56B2, OVCH2, P2RX3, PARN, PCDHB15, PCDHB6, PDE6C, PIK3R4, PIP, PIRT, PKHD1L1, PLA2G12B,
PLA2G5, PLAC1, PLVAP, PNLDC1, PODXL, POLDIP2, PPP1CA, PPP1R14D, PROP1, PRR29, PSG8, PTGDR, PTGS2, PTH, PTPN14, PTPRH, RACGAP1, RAP2C, RASD1, RASGRP3, RASL11A, RBM46, RDH8, REN, RGS4,
RHCG, RHOU, RIN1, RNF148, RPA4, RRAD, S100A1, S100A2, SAMD11, SCGB1A1, SCGB3A2, SCNN1B, SCRT2, SEC61A2, SEL1L3, SELENOV, SH3GLB2, SHE, SLC22A11, SLC26A7, SLC26A9, SLC30A3, SLC30A4, SLC35D4, SLC36A2,
SLC49A3, SLC5A11, SLC7A1, SLCO1C1, SMIM13, SMIM28, SMKR1, SOHLH1, SOSTDC1, SP6, SPATA20, SPATS1, SPINK1, SPMAP2L, SPMIP5, SPMIP7, STX6, SYT15, TAF11, TBC1D24, TBC1D3L, TEX101, TEX11, TEX29, TEX38,
TLR8, TMEM100, TMEM132E, TMEM176B, TMIGD2, TMPRSS11A, TMPRSS7, TNIP3, TPH1, TPMT, TPSD1, TRIM15, TRPC7, TTLL13, TUBB1, UBASH3B, UBE2U, UBQLNL, UBXN10, UPK3B, VCX3A, VWA2, WDR87, WNT16, ZBTB16,
ZGLP1, ZNF287, ZNF385D, ZNF394, ZNF843, ZNF878, ZNF879, ZSWIM2
